Gene list: CRCGN016_MCF10A.TP53.M_24H:M19
Species: Homo sapiens
Database: Harmonizome dataset Carcinogenome Chemical Perturbation Carcinogenicity Signatures
Description: ITE 102.69 um perturbation at 24 h in MCF10A.TP53.M (Carcinogenome)
Set type: small molecule perturbation
Association: gene-small molecule perturbation associations by differential expression of gene following small molecule perturbation
Measurement: gene expression by L1000 assay

Increased expression (86):
KLHL21 SSBP2 NR3C1 RPL39L PEX11A GFOD1 TOMM34 SQOR AGR2 SUV39H1 KIF5C EPN2 METRN STAP2 ZBTB6 SEC22A BLTP2 IL1B UGT2B17 PELI2 SIPA1L1 OCRL ZNF510 NAP1L2 OSGIN2
TIPARP SDF2 ZBTB35 ACLY DHRS2 TAF9B CNRIP1 TRPS1 TRAF4 PTHLH GLIPR1 UGT2A3 TUBGCP5 DHRS11 PEX12 TLR4 AZIN2 STARD13 ERAL1 KCTD5 SUSD6 SDHAF3 FRK PSMD10 RAB4B
FAM168A FAM222B ADPRH DIXDC1 ZNF227 NLGN1 ACTR3B SAP30 KDM5D ATG13 DDX42 CLMN SLC38A6 SLC37A1 SCGN HS3ST3A1 LIN7A SPATA7 DZIP1 CACNA1D SLC4A4 GSTT1 PCDHGA3 PJA2 DENND4A
RNF14 MBNL3 HAS2 TBXT RIOK2 CER1 TMEM267 SRR ZBTB20 RAB28 URI1

Decreased expression (34):
ACOT9, PSMB8, ATF5, DIPK1A, LRPAP1, G3BP1, CDK4, PRDX4, ATOX1, PSMB9, METTL17, RNF187, BCKDK, TM9SF3, LOC124905557, HLA-F, PTMS, CCNB2, CTSH, SMC1A, DERA, RCE1, MLF2, YARS2, GRWD1,
HOXB3, SIPA1L3, CYP2A6, COQ9, GOLT1A, POLR2I, ACAP1, GNPAT, ARHGAP4
